GSE220520_1_v_7_ethanol_mouse
Mus musculus (genes given as human orthologs), Harmonizome dataset RummaGEO Drug Perturbation Signatures

wild type etoh lps replicate liver strain c57bl/6 sex male vs fat1 etoh replicate liver strain c57bl/6 sex male (RummaGEO, )

Study: GSE220520
Link: https://rummageo.com/term-search?q=GSE220520
Set type: drug perturbation
Association: gene-drug perturbation associations by differential expression of gene following drug perturbation
Measurement: gene expression by RNA-seq

Increased expression (1058):
NGEF, LRIT2, LRRC3, RNF13, DHRS7, NPR3, C9orf152, RETREG2, EFCC1, OXLD1, IL15, RAB3D, NR6A1, CDCA7L, SIRT7, CD300LB, OSGEP, HABP4, POLG, CLEC4G, CYP7A1, C12orf57, KLC4, LBH, CHP2,
MACROD1, HAGH, D2HGDH, IDH2, UQCR11, FXYD2, PRKCZ, PCYT2, CPS1, METTL25, MAOB, C2CD2, SNAP23, NECTIN3, SPOP, PRODH2, HYKK, VWF, MKLN1, GID4, TTLL10, DSPP, ABHD15, PCOLCE2, RMDN1,
SFXN2, CGNL1, SPAST, MARCHF8, SLC5A3, PLXDC1, HS6ST1, GCH1, SHF, MOSPD2, RBM47, IAH1, ATP2A3, AUH, CUTC, TARS3, AZIN1, GAMT, NDUFA9, CA5A, SMS, DHRS3, DCT, PRELP, CMTM6,
HEBP1, TMEM273, CCDC148, ATG3, SLC9A9, PXYLP1, BTBD2, SERPIND1, DLG1, CREBL2, HAUS4, OSBPL2, GPD1L, ECI1, PLCG1, XPC, CSRP2, SUCLG2, PCDH1, ABHD3, CYB5R5, KCNK10, PLA2G2C, PRR18, SEC22C,
MPC1, HSD17B6, AKT2, SP5, SHMT1, MTURN, SELENOV, NUCB1, TSPAN18, BCHE, BCO2, HSD11B1, PAOX, TMEM14A, SPATA2L, PANK1, ASPSCR1, LRRC17, ERICH5, COMT, ARHGEF37, COASY, GCAT, PCMTD1, F7,
CTSF, ALDH8A1, P2RY1, ANGPT1, PLEKHA6, GHRL, BPHL, NFIC, KCTD2, PCCB, PGM5, SLC16A11, TGFBRAP1, CRYL1, HOXB5, TLE2, STARD8, EMC9, MIPEP, ALDH4A1, CD79A, ACSS3, COLEC10, SCAP, PTS,
SAR1B, ALDH16A1, CERT1, UQCC6, B4GAT1, SPATA3, NOA1, ANKRD33B, PITPNM2, OLFM1, RAB10, ACADSB, NEFH, SLC31A1, MAP2K3, PON1, TLCD1, MCEE, COG5, ZNF385B, LRRC45, TLCD2, MADD, MTG2, AGXT,
MAFB, ZNF532, GLS2, GLRX2, BRD7, FAAH, GPR12, OPA3, GFM2, TIMP2, LZTS3, INMT, COX7C, PROM2, FAM8A1, NES, FZD8, SNORC, ABHD14B, CD300LG, LECT2, PAPSS2, ASPDH, SULT1A1, ZFP28,
AADAC, SLC25A26, NPR2, IDH3B, NTM, SYTL2, EVI5, WFDC1, LPCAT3, NIPSNAP1, KANSL1L, MPDZ, MMUT, LAP3, FAM114A2, MND1, KDSR, GATB, HIKESHI, RRAGD, HEPH, SFT2D2, C1orf210, SPTLC1, ILRUN,
CLCN2, RNF150, EXD2, ATP5PF, TNFRSF19, OGFOD2, DNAJA1, PTGDS, ANXA6, NADK, FGD4, ATG10, C5, CACHD1, AQP11, GPX5, LZTR1, ARL6IP1, EPM2A, SNTA1, TMEFF1, NAPRT, WDTC1, FAM151B, JOSD2,
KLHDC7A, EIF4B, LRAT, SYNGR1, BTNL9, FKBP4, ANAPC13, RETREG3, CHORDC1, SYNE3, MTHFS, DCX, PTER, FOXO6, SERPINF1, TGFBI, PCCA, SLC16A7, ATP5F1A, ELAC1, MAP3K5, ATP8A1, L2HGDH, CAPN3, LRIT1,
AARS2, DHRS1, LIMD1, SDHD, ABCA2, KHDRBS3, SPTB, OVOL3, HIBADH, ABCG8, VKORC1, PARD3, FARP2, HCFC1R1, TPGS2, CRHR2, PLEKHJ1, LACTB2, RGN, SLC39A8, HAAO, ZFYVE21, GCHFR, PGM2L1, GPRC5C,
MMP2, LIPA, NCMAP, SUCNR1, NTN1, REPIN1, PKP4, HNMT, MYL7, ZFYVE1, FKTN, DUSP22, SUGCT, CCDC107, AGMO, P2RY4, IGFALS, NRXN1, RNF152, MMP19, PAMR1, ABCD2, PRSS23, PLEKHF1, SLC25A37,
DPYS, TANGO2, LIPC, NUDT9, SCN10A, ANGPTL2, COP1, CISD1, SURF1, ADH1C, PPARGC1B, CPQ, TMEM201, PROSER3, SUN3, ADAMTS13, UBE2R2, GSTT1, COQ9, UQCRB, DMGDH, RAB5B, CMTM8, METTL26, C8G,
FAH, KCNN1, PXMP2, RNF5, KIF1B, AGL, ITM2B, MAN2B1, TMEM50A, CYB5R3, AMER1, ANGPTL3, HIBCH, TMED1, AFMID, PRXL2B, LMAN2L, SPATA6L, RDH16, PDGFD, CCDC85C, FKBP9, SRD5A1, TM2D2, SLC38A3,
HADH, AXIN2, LRPAP1, GPLD1, MYCL, HES6, TNXB, GSTK1, PCP4L1, RNF128, GPT, ADRA2C, MMAA, RUFY3, MIP, CTSH, NDRG2, OGN, MMP15, MYH7B, FAM174C, SPC24, IL1RAP, ASPA, SLC29A3,
RTN4R, CDADC1, DHDH, CNP, IFT172, SLC35E2B, TMEM131L, GABARAPL1, NDUFS1, SPTBN2, SEPHS2, CLDN5, PECR, RNF43, SLC17A5, CD72, MAP3K21, FECH, ROBO2, MLXIPL, MSMP, FABP1, GCDH, RIDA, FGGY,
SMPDL3A, MIMS1, SLC27A5, RBP1, SIAE, ABCC6, DPYD, ATP5F1C, NPC1, VSIG4, CYC1, GSS, GPC1, PTPRB, MACROD2, ALDH2, POLR2M, IGFBP2, FAM117A, DENND2A, GNPDA1, PRR36, AHSG, HDAC11, COLEC11,
DHTKD1, ST3GAL6, ST6GALNAC6, FXYD1, DCAF11, SNED1, PIPOX, GNMT, ACSF2, KCNAB2, HSP90AB1, NTN4, RAB1B, TRHDE, ETFA, ATOSA, ABHD14A, FBLN7, F13B, ADGRA3, AKR7A2, GPM6A, DCTPP1, AACS, CEBPE,
HDHD2, DDO, CDS2, CS, EPHB1, GNPAT, KLF12, ZBTB48, NPAS3, H2AZ2, PEX7, CD99L2, PTH1R, NDFIP1, CADM3, APOM, SOD1, THBS2, CSK, MRPL50, FBXL13, PRODH, COQ8A, CD5L, PCYOX1,
SLC22A7, EPN1, HEMK1, RBP4, EFEMP1, VPS9D1, GALM, C4orf33, FGFR3, MAN1A1, ACHE, LMNB1, WDR91, LHPP, PTPRD, GRB7, CEP70, TXNRD2, GRIN3B, PAX5, NTRK2, FLT3LG, NPEPL1, FDX1, MSRB2,
SOX5, ACY3, GGA1, ARHGAP42, SHMT2, DEPTOR, CYB5A, SPATA22, KRT23, ABCB6, SEPSECS, SCO1, TMEM26, MTARC2, MAGIX, NAALADL2, KLHL23, NHSL3, SORD, LRFN4, LDLR, PCBD1, RNASEH2C, ABTB3, BKGD,
LAMP2, PTDSS1, SLC10A1, DHRS9, LRRC61, CD79B, NFIX, BEND4, TMEM205, EPHB6, ZFTA, TNFSF8, ZKSCAN4, LIFR, RNF141, RELN, CYB5D2, TMEM25, SH2D4A, CD19, STARD4, SVIP, PIP5K1C, PDK2, CCND2,
UGT3A1, RAB24, ADCK1, KCNJ9, CIB2, MRPL14, NDUFB5, SORBS3, CA8, GFRA2, RARA, PTP4A2, FBXO3, AGFG2, MAN1B1, MAMDC2, KDM1B, SLC1A2, DCXR, ATP6V0D2, CBX2, HGFAC, CHRNE, TAOK3, HPD,
FAM149B1, LMOD3, PON3, HOOK3, LAMC1, COLEC12, AKR1D1, UMAD1, DYNLT3, SUDS3, GCK, NIT2, TMEM8B, GTF3A, DENND11, TTC36, MTHFD1, SLC46A1, LTBP4, PRDX5, PLK5, ISLR, MTSS2, ACY1, CCL27,
APEH, DNAH5, EGFLAM, CNGB1, TMEM184B, APOE, FMO3, NGFR, PFKM, PM20D2, TENT5C, APOA2, NME3, SH3D19, ADI1, EHD3, C14orf93, COL6A3, SSUH2, PLEK2, CLMN, PPP3CB, SIRT3, KCNJ16, RASGRF2,
CRIP1, CCDC106, MANSC4, TMTC4, SLC25A23, CLMB, JADE1, ECM1, KLHL13, FN3KRP, CDC14B, SARDH, PRNP, TPCN1, SIPA1L3, FGFR1OP2, GSTO1, GRK4, SGPP2, NTN3, ACAD9, GAS1, TELO2, LRP3, NFIB,
SCRN3, PPP5C, GBA2, TLE5, NQO2, SNRNP35, SUCLA2, SGMS2, COL16A1, CYP2F1, PRKAG2, STRADB, SMPD2, PSMA4, SLC16A2, ADCY4, MARF1, GGCX, CHADL, MAML2, PIGB, SELENOP, GRHL2, NTHL1, SNCA,
RNF186, PM20D1, ING4, SLC29A1, MGST3, ARSB, MCCC1, ZRANB3, HGD, ACO1, BDH1, TOM1L2, TTL, GM2A, SEPTIN6, P3H2, AGMAT, AIFM3, PROC, CHCHD3, CFAP20, WDR81, SH3BP5L, SLC12A7, RAD23A,
CCS, C1QTNF2, HSD3B7, HAO2, SEPTIN4, CYP1A1, CC2D2A, TANGO6, NXPE2, RDM1, EVC, CBX1, FADS2, TSPAN15, SNX27, LACTB, SLC67A1, PRLR, NEURL2, CLCN4, ALDH6A1, ATP5F1B, VDAC1, UMPS, PTGR3,
SCML4, RAB3IL1, SESN3, ABCB11, RNPEPL1, COMMD6, MTX3, NDUFB2, TBC1D13, SLC27A1, TMEM220, ALDH5A1, SPAG4, DHFR, BCR, POLE, JUP, ARFGAP2, COA5, SETD3, TBC1D30, FMO1, RAC3, CEBPA, DUT,
RBPMS2, NDUFA1, GCLM, SERF1B, XCR1, SYT3, NAALAD2, SLC25A10, KHNYN, HECTD4, DDAH1, HABP2, TESK2, LAMTOR2, ISOC1, ACSM5, ATP5ME, ADGRV1, DBP, UBE2H, DIS3L, NADK2, GLO1, TFAP4, CNOT8,
BMP7, PEBP1, XKR8, ASS1, GCSH, KANK1, POSTN, GINS4, LAMA1, BAHCC1, MFHAS1, SDF2, ZCWPW1, FADS1, MGME1, CDKN1C, MAPK15, CREG1, ACOT7, HECTD3, APOC1, NKD1, RAB43, EIF4EBP2, RTN4IP1,
DDRGK1, PIP4K2B, ECHDC3, ARRDC3, IRF3, CYP7B1, SLC10A5, PYGL, TC2N, GATD3, CFI, TXNDC16, RAP1GAP, MIB2, CTDSP1, ETNPPL, KLHL22, F8, MYO1E, NDUFAF1, PCSK6, MCC, TST, PHLPP1, FOXO4,
DMAC2, PTPN14, PPP1R37, HCAR1, SSPN, CCND1, LIN7A, FN3K, RARRES2, SMARCD2, ADAMTSL1, ZNF706, RPL3, UROC1, DNPH1, ACOT13, CA2, SH3TC2, AFM, MCCC2, PIH1D1, BCKDHA, HARS2, NRXN2, DAPK2,
SLC25A13, YIF1B, HIPK2, KLHL21, CYP4V2, KANK2, ULK2, NOTUM, SKP1, MAPDA, PLXNA4, RASSF8, NDUFV3, SYNM, ASGR2, EPOR, GLUL, TSGA10, OAZ1, TTC38, HEXA, MME, CASP9, BTBD6, UCHL5,
MDH1, MIA3, ALDH1B1, PDXK, BRI3BP, ATG101, IGSF10, WEE1, SLC17A4, PINK1, MPC2, TCN2, IDS, RMND1, RUVBL1, DPP4, SDHA, METTL17, ABCC3, TPPP, SIRT2, IVD, CYP27A1, ESRRB, SPEF1,
RASSF6, AK2, EFNB2, ALDH7A1, HSD17B8, CLN3, LRP4, GNAO1, RUFY1, EXPH5, F10, SDHB, BMP2, INSYN1, RPH3AL, AMOTL2, AWAT2, KLKB1, COL14A1, PIGR, TMPRSS6, NDUFB10, APOH, CLEC4F, ARMC9,
HP1BP3, TMEM260, OCLN, SERPINC1, TSPAN2, FCER2, GART, ECSIT, XYLB, CA3, SUCLG1, TK1, GAS2, SUOX, UPP2, ZAP70, DYNLL2, IYD, SLC66A2, PAH, BCKDHB, FBLN5, DCLK3, ABI3BP, ARHGEF40,
AAMDC, APLP2, TRAF4, HOMER2, TCF21, DKC1, MAFG, ALB, LAMA4, GCKR, N4BP2L1, CRYZ, TCEA3, SRD5A2, COL17A1, ZCCHC24, NDUFA6, FNIP2, PTMS, MRAS, SHISA8, RDX, ERBB4, ANGPTL6, SDR9C7,
C7orf57, PRXL2A, PCSK7, MGAT1, SFXN5, FAM171B, SERPINA6, AMDHD1, ACAD10, CBX8, ECE1, NCALD, TMBIM6, PRKD3, PEX6, ADSS1, IZUMO4, EEF2K, SMARCA2, REN, FMC1, TREM2, TPRKB, COL18A1, DUSP9,
OTC, TIPE3, ABCG5, TMEM63B, VAPB, RABEP1, TMEM35B, CCDC3, SNX21, TPM2, LONP1, AZGP1, SRPX2, PPM1B, KYAT3, TAGLN, TNS3, NRN1, MOGS, MEST, QDPR, PRKRA, NAXE, FANCB, SVIL,
PGRMC1, GABRB3, PIGG, FREM2, LHFPL2, SENP8, STAT5A, RNASE6

Decreased expression (762):
ARHGDIA, APPL1, TLNRD1, TSLIG3A, DLX1, PABIR1, BARX2, CD28, PYM1, BCAP29, MRPL54, FXYD5, C21orf91, MCEMP1, SEMA6B, EME2, GINM1, CAPZA2, NPRL3, GNAT1, RNF121, ITIH4, SFXN3, ABCA7, THBD,
ROM1, GIPC1, ETFBKMT, DTWD1, COX7A2L, ZNF641, SLC41A3, KLHDC10, WTAP, C11orf24, ZMAT3, ALPK1, TTPAL, BCL6B, PHKG2, ORM1, PAWR, SLC36A4, TTC16, RRP12, SLC39A7, SCYL2, MAP2K4, SCARA5, RASD1,
NIPA2, BBS4, RPS8, CSGALNACT2, ARL2BP, FCF1, HNRNPA1, SF3B4, LMAN1L, GPR31, DBNDD2, PRPF38A, CD2AP, PPP1R12C, EFNA3, CTPS1, FIBP, PSMD8, DCAKD, PDE10A, RGCC, SCAMP5, HYOU1, TIMP1, STIMATE,
EVA1C, TEX38, NLRP12, MPHOSPH6, MANF, HUNK, FKBP5, MYO7B, UBXN8, PFN2, ICAM1, EIF4G3, EIF6, MED24, CIRBP, TMEM154, TSSC4, NUBP1, UPP1, ATG13, TMPRSS2, TMEM125, TUBB4B, MGARP, SRSF3,
DSTN, TXNDC11, CEBPD, GLYR1, ANKIB1, BET1L, SLX4, VPS37D, ZNF593, NGDN, ABCD4, PRMT6, CLEC4D, IGSF9, LURAP1L, ST7, AGAP1, AEN, FOXP4, FASTK, XRCC4, FTSJ3, S100A11, DPY19L1, NFKBIA,
DDX56, SHARPIN, POLR1E, CKS1B, NOL6, NNMT, DDIT4, POLE3, GMPPB, SBNO2, DDX28, CCL2, TMEM167A, PFDN4, ALG12, PHF6, MAD2L2, TMEM39A, RIMS2, UFL1, PDK4, RPL27A, MLLT1, ARID3A, ACP3,
BMI1, MVP, IRAK3, LTF, ACKR3, BMPER, FAM187B, GPATCH4, SLC35B1, B9D1, C7orf25, SUGP1, IBTK, TNFRSF8, SLC41A2, NOL11, KRI1, LMO4, TPM1, DOK3, GPNMB, NOS1AP, OFD1, B3GALT1, TACC2,
POLE4, CFAP69, SLAMF9, NELFA, TREM1, GOLPH3L, GFPT2, CD63, S100A8, ATP6V0C, PPP1R21, MDM2, DNAJB9, DPM2, SEC13, UBE2G2, SCN8A, ZNF746, CA4, PLCL1, CUL9, RHBDD2, NEK6, HEXIM1, TSEN54,
SLC12A4, MADCAM1, FBXW5, CNTNAP1, MMP8, GRID2, CAP1, PES1, NME7, UXT, SLC13A5, CCDC125, ATP6V0A1, SPO11, BCO1, GPRC5B, SDCBP2, ADAMTS18, ANKRD39, CCDC86, MYO16, SLC30A5, NRBP2, VGF, HSPB7,
FAAP20, PPP2R5C, PDZRN3, TNN, SPSB3, GET4, INSC, RBPMS, SYNPO, CD33, OR10J5, ENTPD7, CCDC149, KLHL2, ARFIP1, PGM3, CCNG1, TCEAL5, DPEP3, LOXL1, EIF4E, GLYATL3, PRPF31, PALM2AKAP2, CYB561,
TMED10, CHRNA9, PCGF2, TG, RPS20, CCDC59, GPRC5A, FLAD1, PGM1, TOMM20, PDE6A, ASPRV1, RELT, PLEKHG2, ZMPSTE24, COG3, AP2A1, GMPPA, SLC30A7, HMOX1, MED19, LRG1, PNO1, HDC, CENPT,
CIDEC, GCA, SLC36A2, NUS1, NOB1, RUNDC3A, RAC1, SHKBP1, IL10, ANO10, THYN1, DDIT3, COL4A1, CCNI, XTBD1, KCTD17, LITAF, HTR3B, PLPP5, YIPF5, PEX3, TRAF3IP2, VXN, ROR1, IFRD1,
ADORA2B, TTC1, LCN2, RIOK3, BLOC1S3, TRMT61A, TPCN2, SYT12, SLPI, BOP1, SURF4, PRMT1, CPNE8, TNFRSF1A, PSMB3, NUDT5, SNRPF, ITGA5, LYVE1, TOE1, TPD52, LRRC41, MYO5A, PDSS1, SACK1E,
TGM2, COPG1, EYA3, RAB44, SEC23B, SPECC1, ZNF639, MYD88, DDX49, SERINC1, C9orf85, CDKN1A, NRIP3, TMEM40, TMIGD1, MRPS18B, DMAC2L, FICD, SELENOS, CERS3, PARS2, CPB2, KRAS, TMEM120A, GATAD2A,
GRN, ENC1, ABCA13, TSR3, FOXD4, CRELD2, VMP1, CAMK2D, TMEM43, PSPC1, SSU72, QSOX2, ZNF687, HMGN2, QSOX1, TANK, SRGN, HIF1A, IQCK, MRTFA, SRP68, USO1, SDSL, ALDOA, TIMP4,
PHF5A, SELP, SEC24D, TMEM138, DNAJB5, NOP58, MAK16, MAT1A, DAPK3, GLA, RBM3, MSRB3, PRMT9, PRCP, TNFAIP3, C11orf58, TNFRSF12A, BYSL, LMNA, ZNRD2, HPRT1, CHPF2, MMP28, MYBBP1A, ACSL4,
KDELR2, RNF185, MYBL1, HNRNPL, NKX3-1, TFG, MCTS2, SEBOX, CASKIN2, PTPN1, CAPZA1, SUSD6, RRAS, PBXIP1, TRAF3, CXorf38, ERO1A, C1orf226, ITGAM, ARF4, GNPDA2, YRDC, LRRC70, KATNB1, VAPA,
STXBP2, SEPTIN11, NPFFR1, PIK3C2A, RAVER1, PA2G4, FPR2, ALKBH6, MMP25, SLC10A2, FAM222A, TRUB2, CCDC120, SACK1A, GFPT1, PLIN2, HOOK1, STX18, SNX10, CXCR2, TBL2, PKM, BORCS7, S100A9, DNAJC12,
GADD45G, ITGA2, ERCC3, ANAPC10, MAP4K4, TENM1, PPP1R2, LPAR1, TSPO, ZNF512B, SLC35B3, CSNK1A1, NOL12, IL1R2, PLAUR, PSMC4, PPP2R1A, SRPRB, ZNRF1, KTN1, CBLB, IL36G, LCAT, VASP, KDM4A,
PAK2, IFT57, FHL3, TANC2, RAB31, NPY, XPNPEP1, ZNF777, FABP4, RIC8A, CEP76, FGA, ZWINT, CHI3L1, CREB3L1, GNL2, RAPH1, LDHA, CEBPB, RRP15, TMED9, DCAF15, MAPK7, P3H1, TIMM17A,
PGLYRP1, AFDN, KDF1, PLAA, TAF1C, EIF3F, NOS3, STC1, KIF5B, TIPIN, HP, GBA1, MMP14, CD300LF, TMC7, TRAF1, ARHGAP1, RHBDF2, DUOXA2, CLINT1, FRY, LRRC59, KLF2, DNAJC18, CCL5,
RAB7A, WFS1, EIF2B1, TMED4, KCNJ8, MAP1LC3B, OLFM4, TAF2, USP35, RAB34, ITGA7, AKAP12, KCNT2, SCRG1, RARS1, TTLL11, RPS6KL1, RINT1, CDH3, OCSTAMP, GOSR2, CDC42SE2, TCERG1, SOD2, GJA1,
CCDC14, CELSR3, VTA1, PSME3IP1, FARSA, SEMA3A, EOGT, RASIP1, SEC22B, NAP1L1, DDX39A, LTB4R, HACD3, TMX4, ITPRIP, GORASP2, NOVA1, ARL16, PARP3, DNAJC10, OSMR, CCDC9B, JPH3, CTSL, PRPF40A,
HPX, STARD6, LPIN3, TMED5, CLCF1, POGLUT2, FABP12, MTNR1B, FNDC3B, WDR74, UCHL1, HTR2A, DESI2, DPH3, SYBU, SERINC3, EIF2AK3, CRISPLD2, SIRT6, FGG, TBATA, ARFGAP3, PHLDA3, NPHP1, ZNF25,
IL1R1, CNOT9, DBN1, TAPT1, GDAP1L1, SLC25A12, TMEM181, DYNLT2, SRP19, TNIP1, CSTPP1, TMEM87B, LAMA5, DDI2, ATF4, SPCS2, MIOX, PGS1, TMEM161B, TINAGL1, UFM1, MARVELD3, MGAT5, DNAH17, ZNF513,
ADM2, GPX3, TPM4, INAVA, TMEM41A, FRZB, TPPP3, MACROH2A2, LIN28A, ZDHHC12, FOSL2, ACOD1, WSB1, CASZ1, LTV1, RPL12, GRINA, ARG2, ANKRD2, DMXL2, PTRH1, UBA2, BST1, VMA22, SLC52A2,
MMADHC, ASB14, DPPA2, GATA6, RNF149, NCSTN, DXO, SEMA4C, TMED7, SPATS2, TRAM2, TECPR2, STING1, FCAMR, ZDHHC3, TRMT6, VPS37C, ATG16L2, ASB5, RCE1, VTN, MTDH, TMEM82, CD93, HSPA13,
SACK1C, ARSG, FKBP1A, GDE1, APCS, SFTPD, CLPTM1L, CLDN19, CALU, PIGF, ACD, EIF3M, FGB, CRYBB3, CCDC134, METTL1, AP3S1, CH25H, FLOT1, PREB, BCKDK, MARCHF9, MAPRE1, GAS2L1, PRDM11,
WDHD1, RASGRF1, ELL, DPEP2, RPL17, ATG9B, TAB2, HARS1, PROK2, INHBB, RORB, CTBS, VCAN, EIF2B3, EEF2KMT, DDX39B, PIGS, BBS12, PRSS16, NEMF, GOT1L1, RNPS1, PLEKHG4, NELFE, TMEM214,
TMEM62, ADAMTS1, ADAMTS4, RPUSD3, MRAP, GABRB1, LSG1, KCTD18, CCDC184, TMEM248, UFD1, RCAN2, BRIX1, KIAA1143, ASB17, SF3B3, GTF2A2, FLOT2, OSBP, ENO4, GOLT1B, C11orf52, HESX1, MIGA1, CALB2,
AGFG1, NXPH4, NOLC1, TMEM128, EPN2, CCDC122, RNASE12, NRG4, PCSK5, TTC12, ITPA, ACVR1B
